quipazine-2782
Homo sapiens, Harmonizome dataset CMAP Signatures of Differentially Expressed Genes for Small Molecules

Set type: small molecule perturbation
Association: gene-small molecule associations by differential expression of gene following small molecule perturbation
Measurement: gene expression by microarray

Increased expression (99):
TBX19, TNNT3, DNAJC28, VASH1, MIR9-1HG, ART1, PRKAR1B, IDS, CHRNG, CCDC69, PPFIBP2, TUBA3D, SLC8B1, SLC43A1, STUM, KIAA0319L, ZZEF1, CAMK2G, DDX28, TRPM1, RPL23AP32, MED16, DOCK6, COL7A1, JMJD4,
RRAGD, ARHGEF17, CTNNA1, YIPF4, SNTG1, ZNF37BP, RAB3IL1, EGFR, ABI2, MTHFD2L, PGBD5, GPER1, TRAK1, NF2, ZFAND5, MX1, ETV5, SVEP1, PSD3, CUZD1, PCDHGA8, SIM2, ELSPBP1, RAB6B, SLC9A8,
ZNF202, MAP4, GRPR, KLHL25, N4BP1, SIGLEC7, VAMP2, TINF2, VPS39, FEZ1, PLAGL1, VPS37A, BIRC7, PHF14, MYCL, VDR, C6, TNFRSF11A, NR2F1, TAP2, IRF2, TUBA3C, HOMER3, MSR1, ZNF821,
ANP32A-IT1, PVT1, SLC12A6, PPM1F, NME5, RGL1, PTHLH, ICA1, PLCD1, ZCCHC14, DLG5, ARAP1, WDTC1, POLM, H2AC18, NRGN, IL6R, GGT1, FKBP8, ZER1, PEAK1, ZFPL1, PLPBP, EGR1

Decreased expression (96):
AKR1B1 ERN2 CCDC68 TMEM121 N4BP3 STK16 GATA4 MYOZ3 H4C6 ITIH2 MTNAP1 PPP2R3B SLC12A8 CORO7 MAPK8 SLC44A1 FGF23 GADD45G RAB3D NPFFR1 MMP2 IL22 DOCK1 CHRM3 CNR2
SLIT2 ZSCAN2 EHMT1 CPAP AHDC1 ARMCX2 FAM50B CDKN2D B3GALT4 CLCN6 C3 HOXC11 WDR4 SP1 TYRP1 POLL KLHL28 ABL2 FKBP10 ZBTB33 SEMA4A GSTM2 FOXN2 NOCT CCNO
STIM1 POLR1F ZDHHC11 TCTN2 FBXL6 KLHL21 POMT2 CXADR GLS2 PRSS22 KDM5C INKA2 SPINK5 GABRB2 YY2 ASIC3 CD83 GK3 PRRG2 ADCY7 FAM120C SAYSD1 ZBTB22 DNAJA4 EDAR
FMOD CYP17A1 MICOS10P1 HOXC5 MFAP2 ETNK2 NCALD DUSP2 ZNF205 DFFB GFI1 ZBTB44 C1orf54 PLCG1 KEL F2R SMARCD3 C19orf73 MYO1F ARHGDIG ENTPD7
